Organism: Homo sapiens
Source: Harmonizome dataset NIBR DRUG-seq U2OS MoA Box Gene Expression Profiles
Set type: drug perturbation
Association: gene-drug perturbation associations by differential expression of gene following drug perturbation
Measurement: gene expression by RNA-seq

Increased expression (4):
- RPS15A (ribosomal protein S15a)
- TMEM258 (transmembrane protein 258)
- COX7C (cytochrome c oxidase subunit 7C)
- LSM7 (LSM7 homolog, U6 small nuclear RNA and mRNA degradation associated)

Decreased expression (2):
RPS7, GDPD5

Set: CB-38-AW77_1uM
Dose=1uM, 2-Methyl-7-((3-methylthiophen-2-yl)(pyridin-2-ylamino)methyl)quinolin-8-ol, Apoptosis Inducers;Caspase Activators;Mcl-1 Inhibitors targeting MCL1 (Novartis, 2907292)
Link: https://pubchem.ncbi.nlm.nih.gov/compound/2907292
